# CPC009 A549 6H-BRD-K65242613-10.0

Organism: Homo sapiens
Source: Enrichr library LINCS L1000 Chem Pert
Set type: genes differentially expressed after treatment with a drug or compound
Resource: https://clue.io/

Up-regulated or higher (69):
ASB4, ATXN10, PNLIPRP2, ADAM20, EPB41L1, IDS, NQO2, FRMPD1, REEP4, FBXO9, CD207, AHR, IFNA2, CORO1A, WASHC3, AP1M2, ADCK2, AP1S1, IL16, DKK3, HLTF, AURKA, TIPARP, ST3GAL6, RPA1,
ASGR2, ALOX5AP, CTBP2, APMAP, RARB, GATA1, L1CAM, PRX, NR2F6, ARPC2, ELK4, PMP22, GAP43, NPEPL1, CAV2, DNAH9, LAMB4, ADH5, APOBEC3G, CLN5, NPBWR2, APEH, PMPCA, ADSL, TRIM13,
ITGB3, CAPN6, AK2, PLEKHH3, BNIP3, KCNA6, CIRBP, APOA1, HTR5A, APOC4, PTGDR, ABHD2, RREB1, CEP72, HLA-DRA, CDC14A, LST1, SOX11, CDC14B

Down-regulated or lower (18):
ANK2 ARMC9 BIN1 CDK10 CENPC COPZ1 CYP2A7 DHRS2 DYNLL1 ECEL1 EED EML3 FRZB GTF2E2 HADHA MTMR7 PSMA7 ZNF816
